Gene list: Dabrafenib_A-172
Species: Homo sapiens
Database: Harmonizome dataset Tahoe Therapeutics Tahoe 100M Perturbation Atlas
Description: Dabrafenib perturbation in A-172 cell line (Tahoe Therapeutics)
Set type: drug perturbation
Association: gene-drug perturbation associations by differential expression of gene following drug perturbation
Measurement: gene expression by RNA-seq

Increased expression (100):
- PALM2AKAP2 (PALM2 and AKAP2 fusion)
- HSPA5 (heat shock protein family A (Hsp70) member 5)
- CDH13 (cadherin 13)
- SPTBN1 (spectrin beta, non-erythrocytic 1)
- MYH9 (myosin heavy chain 9)
- HSP90AB1 (heat shock protein 90 alpha family class B member 1)
- FLNA (filamin A)
- LOXL2 (lysyl oxidase like 2)
- FLNB (filamin B)
- ASPH (aspartate beta-hydroxylase)
- HNRNPA2B1 (heterogeneous nuclear ribonucleoprotein A2/B1)
- EFNA5 (ephrin A5)
- SEPTIN9 (septin 9)
- LAMC1 (laminin subunit gamma 1)
- SPTAN1 (spectrin alpha, non-erythrocytic 1)
- CD44 (CD44 molecule (IN blood group))
- CALR (calreticulin)
- ITGA3 (integrin subunit alpha 3)
- AHNAK2 (AHNAK nucleoprotein 2)
- PTPN14 (protein tyrosine phosphatase non-receptor type 14)
- HSP90B1 (heat shock protein 90 beta family member 1)
- MACF1 (microtubule actin crosslinking factor 1)
- ANKRD11 (ankyrin repeat domain 11)
- PLEC (plectin)
- SIPA1L3 (signal induced proliferation associated 1 like 3)
- CANX (calnexin)
- FSTL1 (follistatin like 1)
- IGFN1 (immunoglobulin like and fibronectin type III domain containing 1)
- PITPNC1 (phosphatidylinositol transfer protein cytoplasmic 1)
- TPM3 (tropomyosin 3)
- NFE2L1 (NFE2 like bZIP transcription factor 1)
- APP (amyloid beta precursor protein)
- EGFR (epidermal growth factor receptor)
- DSPP (dentin sialophosphoprotein)
- MCL1 (MCL1 apoptosis regulator, BCL2 family member)
- DOCK5 (dedicator of cytokinesis 5)
- MPRIP (myosin phosphatase Rho interacting protein)
- HIVEP2 (HIVEP zinc finger 2)
- L1CAM (L1 cell adhesion molecule)
- PPP1R15A (protein phosphatase 1 regulatory subunit 15A)
- PBX3 (PBX homeobox 3)
- NAV2 (neuron navigator 2)
- STAT1 (signal transducer and activator of transcription 1)
- AHNAK (AHNAK nucleoprotein)
- EEF2 (eukaryotic translation elongation factor 2)
- TNFRSF10B (TNF receptor superfamily member 10b)
- MYO10 (myosin X)
- ARHGEF2 (Rho/Rac guanine nucleotide exchange factor 2)
- DCBLD2 (discoidin, CUB and LCCL domain containing 2)
- HDAC9 (histone deacetylase 9)
- THBS2 (thrombospondin 2)
- TMSB4X (thymosin beta 4 X-linked)
- SLC39A11 (solute carrier family 39 member 11)
- RHOBTB3 (Rho related BTB domain containing 3)
- PLOD2 (procollagen-lysine,2-oxoglutarate 5-dioxygenase 2)
- LHFPL2 (LHFPL tetraspan subfamily member 2)
- NPM1 (nucleophosmin 1)
- BHLHE40 (basic helix-loop-helix family member e40)
- MAP4K4 (mitogen-activated protein kinase kinase kinase kinase 4)
- CTNNA1 (catenin alpha 1)
- ITGB1 (integrin subunit beta 1)
- FAT1 (FAT atypical cadherin 1)
- RPL19 (ribosomal protein L19)
- SMAD3 (SMAD family member 3)
- CRIM1 (cysteine rich transmembrane BMP regulator 1)
- PRKCE (protein kinase C epsilon)
- ABL2 (ABL proto-oncogene 2, non-receptor tyrosine kinase)
- DYNC1H1 (dynein cytoplasmic 1 heavy chain 1)
- EXT1 (exostosin glycosyltransferase 1)
- STC1 (stanniocalcin 1)
- RASSF8 (Ras association domain family member 8)
- CAPN2 (calpain 2)
- MSN (moesin)
- NIBAN1 (niban apoptosis regulator 1)
- DNMBP (dynamin binding protein)
- ZSWIM6 (zinc finger SWIM-type containing 6)
- COL5A1 (collagen type V alpha 1 chain)
- BACE2 (beta-secretase 2)
- AKAP12 (A-kinase anchoring protein 12)
- HNRNPA1 (heterogeneous nuclear ribonucleoprotein A1)
- THSD4 (thrombospondin type 1 domain containing 4)
- RNF213 (ring finger protein 213)
- SLFN5 (schlafen family member 5)
- AFF3 (ALF transcription elongation factor 3)
- RPS6KA2 (ribosomal protein S6 kinase A2)
- ASAP2 (ArfGAP with SH3 domain, ankyrin repeat and PH domain 2)
- LNPEP (leucyl and cystinyl aminopeptidase)
- RND3 (Rho family GTPase 3)
- SMG1 (SMG1 nonsense mediated mRNA decay associated PI3K related kinase)
- EGLN1 (egl-9 family hypoxia inducible factor 1)
- SDCCAG8 (SHH signaling and ciliogenesis regulator SDCCAG8)
- SLC2A3 (solute carrier family 2 member 3)
- PODXL (podocalyxin like)
- AGAP1 (ArfGAP with GTPase domain, ankyrin repeat and PH domain 1)
- ZC3H11A (zinc finger CCCH-type containing 11A)
- CALM2 (calmodulin 2)
- ITGA2 (integrin subunit alpha 2)
- COL3A1 (collagen type III alpha 1 chain)
- SET (SET nuclear proto-oncogene)
- PRKAR1A (protein kinase cAMP-dependent type I regulatory subunit alpha)

Decreased expression (100):
SPARC, TMSB10, GAPDH, SERPINE1, COL8A1, LOX, IGFBP3, DLG1, COL1A2, ZFP36L1, SUCNR1, FBN1, HLA-B, POTEF, ZBTB20, LMNA, DIRAS3, KCNQ5, ZC3HAV1, B2M, MT2A, ADAMTS6, MARCKS, PLAT, MYADM,
MX2, MEIS2, FN1, ABI3BP, S100A6, MRPS6, SERPINE2, NDRG1, PTMA, HSPB1, DKK1, IFIT2, PFN1, S100A10, MT1X, FTL, ARL15, TAGLN2, CD99, UBC, RSAD2, P4HA1, IFIT3, IFITM1, SLC5A3,
SOD2, FRMD5, GULP1, LY6E, S100A4, NUCKS1, HLA-C, MAP1B, CSTB, RBMS3, SCD, IFI16, ARL4C, GNAS, KIFAP3, TENT5A, P4HA2, FNDC3A, S100A9, COL1A1, DCLK2, RBM25, FTH1, JAZF1, GNB4,
TAPBP, SLC38A1, ISG15, CCND1, RPL35A, PSD3, WTAP, TM4SF1, CD109, SBF2, RIGI, WSB1, GOLGA4, ACBD3, CYB5R3, DHRSX, SDK1, PRRX1, TPM1, PPDPF, INSIG1, TMEM158, SEMA5A, ENO2, WARS1
